CRCGN012_HEPG2_24H:G10
Homo sapiens, Harmonizome dataset Carcinogenome Chemical Perturbation Carcinogenicity Signatures

2-[(1,1,2,2-tetrachloroethyl)sulfanyl]-3a,4,7,7a-tetrahydro-1h-isoindole-1,3(2h)-dione 5.02 um perturbation at 24 h in HEPG2 (Carcinogenome)

Set type: small molecule perturbation
Association: gene-small molecule perturbation associations by differential expression of gene following small molecule perturbation
Measurement: gene expression by L1000 assay

Increased expression (31):
BACE2, HERC6, STIMATE, LCN2, CDPF1, KLHL21, DYRK3, CHN1, HSPA1A, UBQLN2, C2CD2, CARMIL1, SFTPB, SQOR, CHMP6, ATP11B, SNAP25, PAF1, GSTZ1, MCM3, CASP10, EPN2, AMDHD2, MARCHF5, NECAB3,
SLC75A1, IER3, SLC27A3, DYNLT3, NOL9, CBR3

Decreased expression (32):
DHRS7, LDHD, SLC7A5, ST6GALNAC2, CCNB1, CCNB2, PCK2, PLEKHJ1, ENOPH1, PECR, ZMIZ1, CDKN1B, CDC20, ITGB1BP1, IARS2, RGS2, TLCD3A, TRIB3, CHMP4B, ADI1, VDAC1, TCTN1, KDM3A, EIF5, CPNE3,
PCNA, MAP4K4, CASP3, HMGCR, COG2, PCTP, PKIG
